Organism: Homo sapiens
Source: Enrichr library RNAseq Automatic GEO Signatures Human
Set type: genes differentially expressed between conditions of a GEO RNA-seq study

Up-regulated or higher (250):
ACSL1, ADAP1, ADGRG5, ADORA2A, AGO1, AHDC1, ALOX5AP, ANGEL1, APLP2, ARFRP1, ARHGAP12, ARHGAP4, ARHGAP44, ARHGAP45, ARHGEF3, ARIH2, ARL8A, ASB2, ASRGL1, ATG2A, ATP13A2, B3GNT8, B4GALT1, B4GALT5, BAZ1B,
BCL2A1, BCL7B, BICDL1, BIK, BNIP3P41, BTG2, CACNA2D4, CARINH, CASP9, CCDC88B, CCL2, CCR1, CCR2, CCR5, CD180, CD1D, CD244, CD300LB, CD300LF, CD38, CD55, CDC42EP4, CEBPB, CEBPE, CEP72,
CHD7, CHI3L1, CIP2A, CREB3L2, CREG1, CSF3R, CTNNB1, CTSA, CTSZ, CXCL8, CXXC5, CYBB, CYRIA, CYTH1, CYTH4, DBNL, DDIT4, DENND4B, DENND6A, DENND6B, DHRS3, DNAJB12, EFNB2, EIF1B, ELF4,
ENDOD1, EPG5, ETV6, FAM117A, FAM20C, FAM43A, FCRL2, FGR, FLOT1, GALM, GAS7, GFI1, GNG2, GPR132, GRK6, GRN, GTF2IRD2B, GUSB, HBEGF, HIC1, HIPK2, HIVEP2, HIVEP3, HNRNPLL, HPD,
HSH2D, ICAM1, ICAM3, ID1, IER3, IFNAR2, IL31RA, INAVA, IRF1, ITGA5, ITGAX, ITGB7, ITPK1, ITPKB, ITPRIP, JARID2, KANSL3, KCNC3, KCTD5, KIAA0513, KIF13B, KIF21B, KLF13, KLHL24, KSR1,
LBR, LCP2, LFNG, LYN, MAPKAPK2, MLXIPL, MYADM, MYBPH, MYO10, MYO1G, NADK, NAGK, NAPSA, NAPSB, NBPF10, NCF1, NCF1B, NCF1C, NCOA3, NDRG1, NFATC1, NFATC2, NHERF1, NLRP3, NOTCH2,
NRIP1, NTSR1, OGFR, OLR1, P2RX1, P2RX5, PDCD4, PDP2, PDZD7, PGS1, PIK3CG, PIK3R5, PKN1, PLCB2, PLEK, PLEKHO1, PMAIP1, PPFIA4, PRAM1, PRMT2IP, PSAP, PSTPIP2, PTP4A3, PTPN7, RAB11FIP1,
RAB3D, RAB44, RASSF4, RCSD1, RETREG1, RGS16, RHOBTB3, RHOQ, RIN3, RNF122, RP11-749H20.3, RUNX2, SAMHD1, SCUBE1, SEL1L3, SEMA4B, SEMA4D, SEMA6B, SERPINB1, SFXN3, SH2B3, SH3BP2, SIGLEC16, SIPA1, SIRPA,
SKIL, SLA, SLC12A4, SLC23A2, SLC2A5, SLC43A2, SLC45A4, SLC5A3, SLCO4A1, SMAD3, SMG6, SMIM3, SMOX, SNN, SNTB1, SOCS3, SOWAHD, SPECC1, ST3GAL3, STK38L, STOX2, STX1A, SUCNR1, SYT2, SYTL1,
TAB2, TBC1D29P, TBC1D8, TBL2, TLR5, TMC6, TMEM156, TMEM52B, TMT1A, TNFSF9, TNNI2, TPM3P9, TRIM14, TRIM38, TTLL4, TYK2, UBAP1, ULK1, VASH1, VASP, VAT1, VSIR, ZNF585A, ZNF592, ZNF687

Down-regulated or lower (250):
ADAMTS1, ADSS2, AEN, AIRIM, AMD1, ARID5B, BCL11A, BCL2, BCL7A, BEND3, BMP2K, BRIX1, CA2, CBX2, CBX6, CCDC86, CCSAP, CD47, CDC42EP3, CDR2, CH507-9B2.5, CHML, CHST11, CHST2, CISH,
CLEC12A, CLEC5A, COA7, DDN, DDX31, DENND1B, DGKE, DIPK2A, DLX1, DLX2, DTNA, DUSP2, DUSP3, EBF3, EEIG2, ELF1, EMB, EMILIN2, EPB41L3, ERF, ERLIN1, ESF1, FASTKD3, FILIP1L, FJX1,
FKBP4, FLRT2, FOSL2, FOXA1, FOXN2, GABRA4, GATA2, GDF11, GEMIN5, GIT1, GLS, GOPC, GPR68, GPR85, GPT2, HDAC9, HGF, HHEX, HK2, HMGA2, HS3ST3B1, HTR7, HYCC1, IFRD1, INKA1,
INPP5A, IRS1, IRS2, ISG20L2, JADE2, JAG1, JAZF1, JUN, KANK1, KBTBD6, KBTBD8, KCNA3, KCNK5, KCNN2, KLF16, KLF4, KLHL18, KLHL21, KLHL23, L3MBTL3, LAMP5, LARP1, LGR4, LPAR5, LRFN4,
LYZ, MACIR, MAFK, MAK16, MAPK6, MARS2, MDFIC, METTL9, MEX3A, MFSD2A, MIMS1, MS4A7, MTAP, MTSS2, MYB, MYC, NAV3, NEIL3, NFE2L2, NIFK, NIN, NIP7, NLE1, NOC3L, NOG,
NOL6, NR2F2, NRP1, NRROS, NUFIP1, OGFRL1, OLIG2, OPN3, ORAI1, OTULINL, PAG1, PAK1IP1, PALM2AKAP2, PARP8, PDXP, PHF23, PIP4P2, PITPNB, PLCB4, PLCL2, PLD6, PLEC, PNO1, PNP, POLR1B,
POLR1E, POLR1F, POLR1G, POP1, PPAT, PRLR, PROK2, PTCH1, PTDSS1, PTGER4, PTGS2, PWWP2B, RAP2B, RFLNB, RGS18, RGS19, RHOBTB2, RIOK1, RLIG1, RP5-862P8.2, RPF2, RRM2B, RRP1, RXRA, SAP30,
SAPCD2, SDC2, SEPTIN5, SERPINB2, SERPINB8, SHISA2, SHQ1, SIAH2, SIMC1, SIX4, SLC1A3, SLC1A4, SLC20A1, SLC25A25, SLC2A1, SLC2A4, SLC35F2, SLC38A1, SLC39A10, SLC39A14, SLC43A3, SLC7A2, SLC7A5, SLC8A1, SMG1P2,
SOX12, SPART, SPNS2, SPRY4, ST3GAL4, STARD13, STC2, STEAP3, STK17B, TAGAP, TASL, TBC1D2B, TBC1D30, TDRD7, TEF, TENT5A, TENT5C, TEX10, TFAP4, TGFBR1, TLCD3A, TLE1, TLR2, TMEM170B, TMEM201,
TMOD1, TMTC2, TNFAIP8, TNFRSF10A, TNFRSF21, TNRC18, TP53BP2, TRERF1, TRIB3, TSHZ3, TSLIG3A, UBL4A, URB2, USP32, UTP4, VDR, VKORC1L1, WDR3, WDR43, WT1, XPO5, YWHAH, ZCCHC2, ZNF516, ZNF639

Set: Hl-60 Following Different Compounds GSE124422 4
Study: GSE124422
